# CPC006 PC3 24H-quinacrine dihydrochloride dihydrate-10.0

Organism: Homo sapiens
Source: Enrichr library LINCS L1000 Chem Pert
Set type: genes differentially expressed after treatment with a drug or compound
Resource: https://clue.io/

Up-regulated or higher (18):
- GCLC (glutamate-cysteine ligase catalytic subunit)
- SPICE1 (spindle and centriole associated protein 1)
- YME1L1 (YME1 like 1 ATPase)
- MAPKBP1 (mitogen-activated protein kinase binding protein 1)
- C1QA (complement C1q A chain)
- C1QB (complement C1q B chain)
- ELF5 (E74 like ETS transcription factor 5)
- CCND2 (cyclin D2)
- IMPDH1 (inosine monophosphate dehydrogenase 1)
- IGFALS (insulin like growth factor binding protein acid labile subunit)
- GNL3L (G protein nucleolar 3 like)
- ATAD2 (ATPase family AAA domain containing 2)
- BAG3 (BAG cochaperone 3)
- LMF2 (lipase maturation factor 2)
- CCKBR (cholecystokinin B receptor)
- DPT (dermatopontin)
- SKP1 (S-phase kinase associated protein 1)
- IDH2 (isocitrate dehydrogenase (NADP(+)) 2)

Down-regulated or lower (25):
- HOXB8 (homeobox B8)
- CD40 (CD40 molecule)
- APOOL (apolipoprotein O like)
- HSPH1 (heat shock protein family H (Hsp110) member 1)
- BCR (BCR activator of RhoGEF and GTPase)
- BTD (biotinidase)
- ALDOB (aldolase, fructose-bisphosphate B)
- TJP1 (tight junction protein 1)
- ADH5 (alcohol dehydrogenase 5 (class III), chi polypeptide)
- ATF1 (activating transcription factor 1)
- CAPG (capping actin protein, gelsolin like)
- CDC16 (cell division cycle 16)
- C19orf53 (chromosome 19 open reading frame 53)
- CA12 (carbonic anhydrase 12)
- DEPDC1 (DEP domain containing 1)
- RNMT (RNA guanine-7 methyltransferase)
- ASAP3 (ArfGAP with SH3 domain, ankyrin repeat and PH domain 3)
- CEP97 (centrosomal protein 97)
- MELK (maternal embryonic leucine zipper kinase)
- ENDOU (endonuclease, poly(U) specific)
- ATP2A3 (ATPase sarcoplasmic/endoplasmic reticulum Ca2+ transporting 3)
- TBC1D9 (TBC1 domain family member 9)
- RRAGA (Ras related GTP binding A)
- CST6 (cystatin E/M)
- HNRNPH3 (heterogeneous nuclear ribonucleoprotein H3)
